Organism: Homo sapiens
Source: Harmonizome dataset CMAP Signatures of Differentially Expressed Genes for Small Molecules
Set type: small molecule perturbation
Association: gene-small molecule associations by differential expression of gene following small molecule perturbation
Measurement: gene expression by microarray

Increased expression (99):
AQP3, AREG, ARFGAP3, ASPH, B9D1, BCL6, BHLHE40, BIRC3, BMP4, CACNB2, CAMK1, CCNG2, CCNO, CHAC1, CHRNB1, CITED2, CLCN7, CLDN4, DDIT3, DDIT4, DHCR7, DUSP4, DUSP5, DUSP6, ECE1,
EDAR, EGR1, EGR3, EMP1, EPAS1, EPHA2, ETV5, FAM114A1, FAM174B, FCMR, FUT6, GAMT, GOLGA2, GRK2, GSPT1, HDLBP, HEG1, HERPUD1, HMGCR, HMGCS1, HOXD11, INSIG1, ISG20, ITGA6, JUND,
KDELR3, KLF6, KLHL24, KRT19P2, LARP6, LDLR, LIF, LPIN1, MAFF, MALL, MSMO1, NADK, NEDD4L, NEU1, NFKBIB, NFKBIL1, NME5, NPM3, PBXIP1, PHLDA1, PIN1, PLAU, PLAUR, PMAIP1, PRSS22,
PTPN22, RPS2, SEC14L1, SEC24D, SLC17A5, SLC7A11, SLCO4C1, SMAD3, SMOX, SOX9, SPRY4, SQLE, ST3GAL1, STX5, TIMP3, TMPRSS2, TNFAIP1, TNFRSF21, TRIM2, TRIM29, TRPV6, WIPI1, YIF1B, ZNF446

Decreased expression (99):
- ALOX15 (arachidonate 15-lipoxygenase)
- ALPK1 (alpha kinase 1)
- ANKFY1 (ankyrin repeat and FYVE domain containing 1)
- ARID3B (AT-rich interaction domain 3B)
- ATG16L1 (autophagy related 16 like 1)
- BCL11B (BCL11 transcription factor B)
- C21orf91 (chromosome 21 open reading frame 91)
- C5AR2 (complement C5a receptor 2)
- CARD8 (caspase recruitment domain family member 8)
- CEBPA (CCAAT enhancer binding protein alpha)
- CEP97 (centrosomal protein 97)
- CIDEC (cell death inducing DFFA like effector c)
- CYP17A1 (cytochrome P450 family 17 subfamily A member 1)
- DHX35 (DEAH-box helicase 35)
- DOC2A (double C2 domain alpha)
- DYRK3 (dual specificity tyrosine phosphorylation regulated kinase 3)
- EHHADH (enoyl-CoA hydratase and 3-hydroxyacyl CoA dehydrogenase)
- EPB41L5 (erythrocyte membrane protein band 4.1 like 5)
- ERN2 (endoplasmic reticulum to nucleus signaling 2)
- FAM30A (family with sequence similarity 30 member A)
- FBRS (fibrosin)
- FBXL2 (F-box and leucine rich repeat protein 2)
- FGD1 (FYVE, RhoGEF and PH domain containing 1)
- FLT4 (fms related receptor tyrosine kinase 4)
- FOXN2 (forkhead box N2)
- GALNT12 (polypeptide N-acetylgalactosaminyltransferase 12)
- GFPT2 (glutamine--fructose-6-phosphate transaminase 2)
- GHR (growth hormone receptor)
- GINS4 (GINS complex subunit 4)
- GIT1 (GIT ArfGAP 1)
- GPR157 (G protein-coupled receptor 157)
- GPR19 (G protein-coupled receptor 19)
- GRTP1 (growth hormone regulated TBC protein 1)
- GUSBP3 (GUSB pseudogene 3)
- H2AC16 (H2A clustered histone 16)
- H2BC17 (H2B clustered histone 17)
- HOXC10 (homeobox C10)
- HTR1E (5-hydroxytryptamine receptor 1E)
- ID3 (inhibitor of DNA binding 3)
- IL17RB (interleukin 17 receptor B)
- IRAK4 (interleukin 1 receptor associated kinase 4)
- ITPKB (inositol-trisphosphate 3-kinase B)
- KCTD7 (potassium channel tetramerization domain containing 7)
- LIN7B (lin-7 cell polarity scaffold B)
- LMO2 (LIM domain only 2)
- LNPEP (leucyl and cystinyl aminopeptidase)
- MAB21L4 (mab-21 like 4)
- MAFB (MAF bZIP transcription factor B)
- MRNIP (MRN complex interacting protein)
- NALF1 (NALCN channel auxiliary factor 1)
- NAP1L2 (nucleosome assembly protein 1 like 2)
- NDE1 (nudE neurodevelopment protein 1)
- NDUFAF5 (NADH:ubiquinone oxidoreductase complex assembly factor 5)
- NECTIN3 (nectin cell adhesion molecule 3)
- PHF21A (PHD finger protein 21A)
- PLD2 (phospholipase D2)
- PLEKHA6 (pleckstrin homology domain containing A6)
- PPP1R9A (protein phosphatase 1 regulatory subunit 9A)
- PRKCD (protein kinase C delta)
- PTPN14 (protein tyrosine phosphatase non-receptor type 14)
- RCBTB2 (RCC1 and BTB domain containing protein 2)
- RGS20 (regulator of G protein signaling 20)
- RIBC2 (RIB43A domain with coiled-coils 2)
- RLN1 (relaxin 1)
- RNF125 (ring finger protein 125)
- RNF126P1 (ring finger protein 126 pseudogene 1)
- ROBO3 (roundabout guidance receptor 3)
- ROM1 (retinal outer segment membrane protein 1)
- SEMA4A (semaphorin 4A)
- SLC68A1 (solute carrier family 68 member 1)
- SLC8B1 (solute carrier family 8 member B1)
- SLIT2 (slit guidance ligand 2)
- SMPD2 (sphingomyelin phosphodiesterase 2)
- SP140L (SP140 like nuclear body protein)
- SPINK5 (serine peptidase inhibitor Kazal type 5)
- STEAP1 (STEAP family member 1)
- STX1A (syntaxin 1A)
- SUSD4 (sushi domain containing 4)
- TAB1 (TGF-beta activated kinase 1 (MAP3K7) binding protein 1)
- TBX19 (T-box transcription factor 19)
- TCTA (T cell leukemia translocation altered)
- THRAP3 (thyroid hormone receptor associated protein 3)
- TMEM184C (transmembrane protein 184C)
- TMEM242 (transmembrane protein 242)
- TPK1 (thiamin pyrophosphokinase 1)
- TRIM21 (tripartite motif containing 21)
- TYW2 (tRNA wybutosine-synthesizing protein 2)
- UCN (urocortin)
- USB1 (U6 snRNA biogenesis phosphodiesterase 1)
- WDR76 (WD repeat domain 76)
- XYLT2 (xylosyltransferase 2)
- ZMYM3 (zinc finger MYM-type containing 3)
- ZNF204P (zinc finger protein 204, pseudogene)
- ZNF37BP (zinc finger protein 37B, pseudogene)
- ZNF611 (zinc finger protein 611)
- ZNF778 (zinc finger protein 778)
- ZNF813 (zinc finger protein 813)
- ZNF862 (zinc finger protein 862)
- ZSCAN26 (zinc finger and SCAN domain containing 26)

Gene set: lasalocid-4985
